Silenced gene: CENPO
Species: Homo sapiens
Database: CM4AI KOLF21J CRISPRi Gene Perturbation Atlas, Harmonizome

Up-regulated genes (272):
AADACL3, AAMP, ACP3, ADAD2, ADAMTS15, ADAT3, ADCY10, ALDH3A1, AMIGO1, ANKRD30A, ANKRD30B, ANKRD34A, ANKS3, ANKS4B, APOC2, APOL1, AQP7, ARHGAP40, ARHGEF2, ARMS2, ART4, ASB14, ASCL1, ASPHD2, ASTL,
ATP11C, ATP1A4, ATP6V1C1, ATP7A, B3GALT2, B3GNT8, BMI1, BOLL, BUD13, C17orf107, C3orf85, C8orf90, C9, CACUL1, CAPN14, CAPZB, CARD9, CATSPERH, CCDC186, CCDC91, CCK, CCN5, CCR8, CD101, CD200R1L,
CD22, CD3D, CD68, CD80, CD84, CD86, CFAP47, CHRNG, CIST1, CLDN16, CLEC3A, CLEC4C, CLRN1, CMTM4, CNGB1, COL22A1, CRTAM, CYP2J2, DDAH1, DMRT1, DMRTC1B, DNAH12, DNAJC22, DRC1, DUXB,
E2F8, EFCC1, EIF2S1, EIF4E2, EPCIP, EPN3, ERO1B, F2, FABP9, FAM240C, FAM25A, FAM90A12, FAM9B, FATE1, FETUB, FGF9, FGGY, FGL2, FMO2, FPR2, FRYL, GALNT5, GBA3, GEM, GLB1L3,
GLUD2, GOLGA8B, GRIN3A, HEATR9, HES2, HEXB, HEXD, HIF3A, HOXD1, HRH4, HSPA1L, HYCC2, IFI30, IGSF10, IL11RA, IL12RB1, IL31RA, ILDR2, INSYN2B, IRAG2, IRAK4, IST1, KATNAL2, KCNQ2, KIF14,
KLHL33, KLHL41, KLRF1, LHX5, LPAR6, LRRC19, LY6E, LY6G5C, LY6S, MAB21L2, MAGEB17, MAP3K7CL, MAPK11, MATCAP2, MB, MBLAC1, MEGF6, MLANA, MLIP, MMP11, MOS, MPEG1, MROH2B, MTPN, MUC17,
MUCL1, MYO7B, MYZAP, N4BP2L1, NBEAL2, NFILZ, NHLRC1, NIPSNAP3A, NKPD1, NLRP6, NOAZFP, NPIPA9, NPIPB8, NR5A2, NRIP2, NT5DC3, NUTM2F, NYX, OIT3, OLFM4, OR2A42, OR2AT4, OR52A5, OR8H1, ORC5,
PARP15, PCDHA1, PCDHB7, PDE2A, PHLDA1, PLA2G12B, PLEKHS1, PLK5, PLPP4, POLE2, PRDM12, PROM1, PRSS37, PSIP1, PSMC4, PTCD3, PTH1R, PTPN22, PXMP4, R3HDML, RAB33B, RAB5A, RAG2, RASL10A, REP15,
RFPL2, RFX8, RGPD4, RORC, RPL12, RPL39, RPS6KA3, RREB1, RSPO1, RTL9, RUMY2, S100A5, S100Z, SCARB1, SDR16C5, SERPINB5, SERPINE3, SETBP1, SHISAL1, SIGLEC14, SLC22A16, SLC28A3, SLC36A2, SLC39A12, SLC47A1,
SLC48A1, SLC6A3, SMARCAL1, SP100, SPAST, SPEGNB, SPHK1, SPNS3, SPOCD1, SQOR, SRSF12, SST, STING1, SYNGR4, TAS1R3, TAT, TDRD9, TESMIN, TIA1, TMEM132C, TMEM72, TMPRSS15, TPBGL, TPCN2, TRPM8,
TSHZ1, TSLP, TSNAXIP1, TSSK1B, TSSK4, TTLL11, TUBG2, UBA52, UGT1A3, VCX3B, VNN2, VWA5B1, WDR87, WFDC1, WNT8A, XCL1, ZC2HC1B, ZCCHC24, ZNF34, ZNF45, ZNF562, ZNF98
